# NG25_HS-578T

Organism: Homo sapiens
Source: Harmonizome dataset Tahoe Therapeutics Tahoe 100M Perturbation Atlas
Set type: drug perturbation
Association: gene-drug perturbation associations by differential expression of gene following drug perturbation
Measurement: gene expression by RNA-seq

NG25 perturbation in HS-578T cell line (Tahoe Therapeutics)

Increased expression (100):
IGFBP3, FN1, SERPINE1, HSP90B1, VIM, PLOD2, NDRG1, CDH13, ENO1, VEGFA, CALR, LOXL2, COL6A3, LDHA, STC1, HSP90AB1, COL5A1, MYH9, PPP1R15A, ASPH, NAV1, FBN1, EEF2, GOLGB1, ERRFI1,
TGFBI, COL1A2, PLEC, SPOCK1, EXT1, ZSWIM6, HLA-A, MYO10, COL3A1, ITGA2, APP, PSD3, FNDC3B, GBE1, HMGA2, CTNNA1, EFNA5, CXCL8, TIMP1, PCBP2, MACF1, SQSTM1, RPL3, EGFR, HYOU1,
IFI6, P4HB, ST3GAL1, ECE1, RPS18, MAP1B, LGALS1, JARID2, DCBLD2, AGAP1, NPM1, LIMS1, PGM3, ATXN1, ASAP1, BNIP3L, MT2A, RABGEF1, NFE2L1, IGFBP7, FAT1, B2M, NALF1, PDLIM5, PDIA6,
ACTN1, VCAN, HDAC9, LAMC1, SON, EIF4G1, GLIS3, ITGB1, WWTR1, MCL1, F3, RAB2A, CLMP, GFPT2, RND3, SDC2, HIVEP2, ATF4, SP100, SCD, DST, CTSB, TPM3, SRRM2, CANX

Decreased expression (100):
- COL1A1 (collagen type I alpha 1 chain)
- CADM1 (cell adhesion molecule 1)
- HSPA5 (heat shock protein family A (Hsp70) member 5)
- PABPC1 (poly(A) binding protein cytoplasmic 1)
- SPARC (secreted protein acidic and cysteine rich)
- NAMPT (nicotinamide phosphoribosyltransferase)
- MT1X (metallothionein 1X)
- ATP13A3 (ATPase 13A3)
- ZNF292 (zinc finger protein 292)
- IER3 (immediate early response 3)
- QKI (QKI, KH domain containing RNA binding)
- SPAG9 (sperm associated antigen 9)
- GAPDH (glyceraldehyde-3-phosphate dehydrogenase)
- PTMA (prothymosin alpha)
- WSB1 (WD repeat and SOCS box containing 1)
- ERO1A (endoplasmic reticulum oxidoreductase 1 alpha)
- TOP2A (DNA topoisomerase II alpha)
- USP3 (ubiquitin specific peptidase 3)
- UBR5 (ubiquitin protein ligase E3 component n-recognin 5)
- TFG (trafficking from ER to golgi regulator)
- RASA2 (RAS p21 protein activator 2)
- RPL35A (ribosomal protein L35a)
- TM4SF1 (transmembrane 4 L six family member 1)
- RHEB (Ras homolog, mTORC1 binding)
- NPEPPS (aminopeptidase puromycin sensitive)
- OGA (O-GlcNAcase)
- KMT2E (lysine methyltransferase 2E (inactive))
- MARCHF6 (membrane associated ring-CH-type finger 6)
- TRIO (trio Rho guanine nucleotide exchange factor)
- RLF (RLF zinc finger)
- EPS8 (EGFR pathway substrate 8, signaling adaptor)
- ZFAND3 (zinc finger AN1-type containing 3)
- RICTOR (RPTOR independent companion of MTOR complex 2)
- KDM3A (lysine demethylase 3A)
- CAVIN1 (caveolae associated protein 1)
- PTK2 (protein tyrosine kinase 2)
- RIPK2 (receptor interacting serine/threonine kinase 2)
- RBPJ (recombination signal binding protein for immunoglobulin kappa J region)
- DLG1 (discs large MAGUK scaffold protein 1)
- PRRC1 (proline rich coiled-coil 1)
- CAV1 (caveolin 1)
- NUCKS1 (nuclear casein kinase and cyclin dependent kinase substrate 1)
- ACSL3 (acyl-CoA synthetase long chain family member 3)
- H1-0 (H1.0 linker histone)
- ADAM17 (ADAM metallopeptidase domain 17)
- APOLD1 (apolipoprotein L domain containing 1)
- ANKRD10 (ankyrin repeat domain 10)
- RNF145 (ring finger protein 145)
- RAB1A (RAB1A, member RAS oncogene family)
- PDE8A (phosphodiesterase 8A)
- SOD2 (superoxide dismutase 2)
- ELL2 (elongation factor for RNA polymerase II 2)
- HP1BP3 (heterochromatin protein 1 binding protein 3)
- PIEZO2 (piezo type mechanosensitive ion channel component 2)
- AZIN1 (antizyme inhibitor 1)
- TSC22D2 (TSC22 domain family member 2)
- PTPRJ (protein tyrosine phosphatase receptor type J)
- RPS24 (ribosomal protein S24)
- MTF2 (metal response element binding transcription factor 2)
- RAB6A (RAB6A, member RAS oncogene family)
- FTL (ferritin light chain)
- SLC20A1 (solute carrier family 20 member 1)
- KHDRBS1 (KH RNA binding domain containing, signal transduction associated 1)
- CLINT1 (clathrin interactor 1)
- THY1 (Thy-1 cell surface antigen)
- RPLP0 (ribosomal protein lateral stalk subunit P0)
- TNFRSF10B (TNF receptor superfamily member 10b)
- FOXJ3 (forkhead box J3)
- HMGB2 (high mobility group box 2)
- SLC25A36 (solute carrier family 25 member 36)
- PPP1CB (protein phosphatase 1 catalytic subunit beta)
- HELZ (helicase with zinc finger)
- PXDN (peroxidasin)
- HIF1A (hypoxia inducible factor 1 subunit alpha)
- SLC25A37 (solute carrier family 25 member 37)
- WTAP (WT1 associated protein)
- ECT2 (epithelial cell transforming 2)
- CAPZA1 (capping actin protein of muscle Z-line subunit alpha 1)
- RYBP (RING1 and YY1 binding protein)
- MAP3K2 (mitogen-activated protein kinase kinase kinase 2)
- ADAM9 (ADAM metallopeptidase domain 9)
- UQCRB (ubiquinol-cytochrome c reductase binding protein)
- BHLHE40 (basic helix-loop-helix family member e40)
- MEF2A (myocyte enhancer factor 2A)
- SKIC3 (SKI3 subunit of superkiller complex)
- ARRDC3 (arrestin domain containing 3)
- PTP4A2 (protein tyrosine phosphatase 4A2)
- YWHAZ (tyrosine 3-monooxygenase/tryptophan 5-monooxygenase activation protein zeta)
- TPT1 (tumor protein, translationally-controlled 1)
- LRRFIP2 (LRR binding FLII interacting protein 2)
- SMC4 (structural maintenance of chromosomes 4)
- HIP1 (huntingtin interacting protein 1)
- MKLN1 (muskelin 1)
- TMEM263 (transmembrane protein 263)
- RPS6 (ribosomal protein S6)
- FXR1 (FMR1 autosomal homolog 1)
- RPL34 (ribosomal protein L34)
- NKTR (natural killer cell triggering receptor)
- FCHSD2 (FCH and double SH3 domains 2)
- AP2B1 (adaptor related protein complex 2 subunit beta 1)
